# Bosentan (hydrate)_NCI-H661

Organism: Homo sapiens
Source: Harmonizome dataset Tahoe Therapeutics Tahoe 100M Perturbation Atlas
Set type: drug perturbation
Association: gene-drug perturbation associations by differential expression of gene following drug perturbation
Measurement: gene expression by RNA-seq

Bosentan (hydrate) perturbation in NCI-H661 cell line (Tahoe Therapeutics)

Increased expression (100):
- HSP90B1 (heat shock protein 90 beta family member 1)
- ITGAV (integrin subunit alpha V)
- SPAG9 (sperm associated antigen 9)
- ZC3HAV1 (zinc finger CCCH-type containing, antiviral 1)
- HSP90AB1 (heat shock protein 90 alpha family class B member 1)
- PDIA3 (protein disulfide isomerase family A member 3)
- NFAT5 (nuclear factor of activated T cells 5)
- TRIO (trio Rho guanine nucleotide exchange factor)
- NAP1L1 (nucleosome assembly protein 1 like 1)
- UACA (uveal autoantigen with coiled-coil domains and ankyrin repeats)
- HP1BP3 (heterochromatin protein 1 binding protein 3)
- LAMC1 (laminin subunit gamma 1)
- SMC4 (structural maintenance of chromosomes 4)
- TOP1 (DNA topoisomerase I)
- HNRNPDL (heterogeneous nuclear ribonucleoprotein D like)
- YWHAZ (tyrosine 3-monooxygenase/tryptophan 5-monooxygenase activation protein zeta)
- POLR2B (RNA polymerase II subunit B)
- TUT4 (terminal uridylyl transferase 4)
- TMOD3 (tropomodulin 3)
- MACF1 (microtubule actin crosslinking factor 1)
- ADAM9 (ADAM metallopeptidase domain 9)
- ROBO1 (roundabout guidance receptor 1)
- G2E3 (G2/M-phase specific E3 ubiquitin protein ligase)
- B4GALT5 (beta-1,4-galactosyltransferase 5)
- AKAP13 (A-kinase anchoring protein 13)
- KPNA4 (karyopherin subunit alpha 4)
- ITSN2 (intersectin 2)
- SMCHD1 (structural maintenance of chromosomes flexible hinge domain containing 1)
- COG5 (component of oligomeric golgi complex 5)
- HNRNPM (heterogeneous nuclear ribonucleoprotein M)
- PARD3B (par-3 family cell polarity regulator beta)
- TJP1 (tight junction protein 1)
- MKLN1 (muskelin 1)
- HERC5 (HECT and RLD domain containing E3 ubiquitin protein ligase 5)
- NPM1 (nucleophosmin 1)
- NUCKS1 (nuclear casein kinase and cyclin dependent kinase substrate 1)
- MAP4K4 (mitogen-activated protein kinase kinase kinase kinase 4)
- CSDE1 (cold shock domain containing E1)
- HNRNPU (heterogeneous nuclear ribonucleoprotein U)
- TBL1XR1 (TBL1X/Y related 1)
- MED13L (mediator complex subunit 13L)
- CKAP2 (cytoskeleton associated protein 2)
- MPG (N-methylpurine DNA glycosylase)
- ROCK1 (Rho associated coiled-coil containing protein kinase 1)
- HYCC1 (hyccin PI4KA lipid kinase complex subunit 1)
- TENT2 (terminal nucleotidyltransferase 2)
- SRP54 (signal recognition particle 54)
- TLK2 (tousled like kinase 2)
- GALNTL6 (polypeptide N-acetylgalactosaminyltransferase like 6)
- NEK7 (NIMA related kinase 7)
- TAX1BP1 (Tax1 binding protein 1)
- NCKAP1 (NCK associated protein 1)
- RFX3 (regulatory factor X3)
- DSPP (dentin sialophosphoprotein)
- UBE2G1 (ubiquitin conjugating enzyme E2 G1)
- PDS5B (PDS5 cohesin associated factor B)
- USP34 (ubiquitin specific peptidase 34)
- SGO2 (shugoshin 2)
- CS (citrate synthase)
- PUM2 (pumilio RNA binding family member 2)
- BIRC6 (baculoviral IAP repeat containing 6)
- DARS1 (aspartyl-tRNA synthetase 1)
- ITM2B (integral membrane protein 2B)
- RAB6A (RAB6A, member RAS oncogene family)
- FBXO11 (F-box protein 11)
- CHD1 (chromodomain helicase DNA binding protein 1)
- FYTTD1 (forty-two-three domain containing 1)
- EGLN1 (egl-9 family hypoxia inducible factor 1)
- KMT2C (lysine methyltransferase 2C)
- CCNY (cyclin Y)
- CCN2 (cellular communication network factor 2)
- UTRN (utrophin)
- SENP6 (SUMO specific peptidase 6)
- CENPF (centromere protein F)
- GOLM2 (golgi membrane protein 2)
- DCBLD2 (discoidin, CUB and LCCL domain containing 2)
- FNDC3A (fibronectin type III domain containing 3A)
- BPTF (bromodomain PHD finger transcription factor)
- FAF1 (Fas associated factor 1)
- MYH9 (myosin heavy chain 9)
- DR1 (down-regulator of transcription 1)
- DNAJC8 (DnaJ heat shock protein family (Hsp40) member C8)
- RLF (RLF zinc finger)
- YWHAE (tyrosine 3-monooxygenase/tryptophan 5-monooxygenase activation protein epsilon)
- USP33 (ubiquitin specific peptidase 33)
- ENAH (ENAH actin regulator)
- INTS6 (integrator complex subunit 6)
- GPC4 (glypican 4)
- TENM2 (teneurin transmembrane protein 2)
- THOC2 (THO complex subunit 2)
- AHCTF1 (AT-hook containing transcription factor 1)
- WDR43 (WD repeat domain 43)
- RPS6 (ribosomal protein S6)
- DNAJC3 (DnaJ heat shock protein family (Hsp40) member C3)
- PAN3 (poly(A) specific ribonuclease subunit PAN3)
- PAPOLA (poly(A) polymerase alpha)
- ATL2 (atlastin GTPase 2)
- PTP4A2 (protein tyrosine phosphatase 4A2)
- TMEM87A (transmembrane protein 87A)
- CANX (calnexin)

Decreased expression (100):
- CDH6 (cadherin 6)
- VIM (vimentin)
- PEG10 (paternally expressed 10)
- ZEB2 (zinc finger E-box binding homeobox 2)
- GPC3 (glypican 3)
- HSPA5 (heat shock protein family A (Hsp70) member 5)
- THBS1 (thrombospondin 1)
- ACTG1 (actin gamma 1)
- BACH2 (BACH transcriptional regulator 2)
- MEIS2 (Meis homeobox 2)
- CDH10 (cadherin 10)
- TMSB10 (thymosin beta 10)
- ARL6IP1 (ARL6 interacting reticulophagy regulator 1)
- EEF2 (eukaryotic translation elongation factor 2)
- EMP1 (epithelial membrane protein 1)
- RPL19 (ribosomal protein L19)
- RPS16 (ribosomal protein S16)
- CADM2 (cell adhesion molecule 2)
- RPL23 (ribosomal protein L23)
- SUPT5H (SPT5 homolog, DSIF elongation factor subunit)
- RPS19 (ribosomal protein S19)
- ACTN4 (actinin alpha 4)
- SEMA3D (semaphorin 3D)
- BRMS1L (BRMS1 like transcriptional repressor)
- RAB7A (RAB7A, member RAS oncogene family)
- GULP1 (GULP PTB domain containing engulfment adaptor 1)
- RPLP1 (ribosomal protein lateral stalk subunit P1)
- H1-0 (H1.0 linker histone)
- COL5A2 (collagen type V alpha 2 chain)
- UBC (ubiquitin C)
- TRPS1 (transcriptional repressor GATA binding 1)
- RPL7 (ribosomal protein L7)
- RERE (arginine-glutamic acid dipeptide repeats)
- PFN1 (profilin 1)
- SLIT2 (slit guidance ligand 2)
- TOP2A (DNA topoisomerase II alpha)
- FOXP2 (forkhead box P2)
- SHROOM3 (shroom family member 3)
- HDAC9 (histone deacetylase 9)
- GNAS (GNAS complex locus)
- RPL18 (ribosomal protein L18)
- AHNAK (AHNAK nucleoprotein)
- CTNNA3 (catenin alpha 3)
- RPL12 (ribosomal protein L12)
- HNRNPL (heterogeneous nuclear ribonucleoprotein L)
- PPP6R3 (protein phosphatase 6 regulatory subunit 3)
- RPL34 (ribosomal protein L34)
- GAPDH (glyceraldehyde-3-phosphate dehydrogenase)
- CELF1 (CUGBP Elav-like family member 1)
- RPL32 (ribosomal protein L32)
- CNRIP1 (cannabinoid receptor interacting protein 1)
- RPL36A (ribosomal protein L36a)
- RBMS3 (RNA binding motif single stranded interacting protein 3)
- PCLO (piccolo presynaptic cytomatrix protein)
- FUS (FUS DNA/RNA binding protein)
- HS3ST5 (heparan sulfate-glucosamine 3-sulfotransferase 5)
- TENM3 (teneurin transmembrane protein 3)
- LOC112694756 (uncharaterized LOC112694756)
- RPS27A (ribosomal protein S27a)
- MYL12B (myosin light chain 12B)
- ID1 (inhibitor of DNA binding 1)
- CALR (calreticulin)
- ERC2 (ELKS/RAB6-interacting/CAST family member 2)
- SLC5A3 (solute carrier family 5 member 3)
- SLC25A36 (solute carrier family 25 member 36)
- PA2G4 (proliferation-associated 2G4)
- RPLP2 (ribosomal protein lateral stalk subunit P2)
- RPS4X (ribosomal protein S4 X-linked)
- FNDC3B (fibronectin type III domain containing 3B)
- GNB1 (G protein subunit beta 1)
- RPS3 (ribosomal protein S3)
- BMPR1A (bone morphogenetic protein receptor type 1A)
- DDX27 (DEAD-box helicase 27)
- TAS2R14 (taste 2 receptor member 14)
- ARB2A (ARB2 cotranscriptional regulator A)
- BAZ1B (bromodomain adjacent to zinc finger domain 1B)
- YBX1 (Y-box binding protein 1)
- DOCK5 (dedicator of cytokinesis 5)
- EIF4A1 (eukaryotic translation initiation factor 4A1)
- ZFAND3 (zinc finger AN1-type containing 3)
- RPL37A (ribosomal protein L37a)
- HNRNPA2B1 (heterogeneous nuclear ribonucleoprotein A2/B1)
- COX6C (cytochrome c oxidase subunit 6C)
- RPL35 (ribosomal protein L35)
- METTL16 (methyltransferase 16, RNA N6-adenosine)
- LCA5 (lebercilin LCA5)
- SLC20A2 (solute carrier family 20 member 2)
- CBX3 (chromobox 3)
- RFX7 (regulatory factor X7)
- RPS13 (ribosomal protein S13)
- VGLL3 (vestigial like family member 3)
- B3GALNT2 (beta-1,3-N-acetylgalactosaminyltransferase 2)
- ZNF608 (zinc finger protein 608)
- GPNMB (glycoprotein nmb)
- YES1 (YES proto-oncogene 1, Src family tyrosine kinase)
- CALU (calumenin)
- CABLES1 (Cdk5 and Abl enzyme substrate 1)
- ST13 (ST13 Hsp70 interacting protein)
- IGF1R (insulin like growth factor 1 receptor)
- MARCKS (myristoylated alanine rich protein kinase C substrate)
